Organism: Mus musculus
Source: Enrichr library RNAseq Automatic GEO Signatures Mouse
Set type: genes differentially expressed between conditions of a GEO RNA-seq study

Up-regulated or higher (250):
Gm5353, Foxp4, Nr1h3, Atp6v1b1, Gm13302, Zfp3, Gcm1, Azin2, Wnt7a, Gm12661, Gm14445, Irag2, 4930595D18Rik, Stc2, Igbp1b, Mdga1, Eln, Nkx3-1, Gm17271, Ccl19, Capn3, Sycp1, Gm11437, Cdr2l, Kirrel2,
Trim8, Spint2, 3100002H09Rik, Panx2, Gm9645, Gm17081, Msc, Afap1l2, Gm8145, Lrrn2, Asb18, Rab27a, Gdf10, Csf1, Rtl3, Cdca7, Plekhf1, Gm12715, Cnot12, Shroom1, Nckap5l, Cntfr, Ikzf4, Foxa1, Dsp,
Wiz, Gm4779, Ptch2, Synm, Igdcc3, Lrrc4b, Gm7536, Coa8, Fam174b, Zfp641, Wnt9a, Gm4202, Ccbe1, Ackr4, Klk10, Apcdd1, Gm7270, Inpp5j, Jph4, Kcng2, Nlrx1, Acot4, Stum, Gm5148, Pygo1,
Pcbd2, Gal3st2b, Axin2, Zfp541, Nudt1, Sowaha, Scn4b, Gm13301, P2rx7, Il11ra3, Mamstr, Elfn2, Myo1h, Tpbgl, Lmx1b, Gstm7, Gm18642, Gm7672, 1700003E16Rik, Smo, Gm15725, Gm12804, Faim2, Gm45234, Dhrs7,
Onecut1, Hspe1-ps2, Bcdin3d, Col15a1, Sftpb, Gm14749, Wfikkn1, Shisa7, Nlgn3, Ca4, Pianp, Septin8, Amer3, RP24-548A13.4, Cygb, Avpr1b, Cep250, Rps3, Aldh2, Zfp423, Clec2l, Gm11868, Tgfa, Plec, Atp1a3,
Zfp385a, Gys1, Zap70, Lrfn1, Fgf15, Gm2505, Camk2a, Gfra2, Lactbl1, Gm16167, Nup50l, Acot3, Bcl9l, Brinp2, Lmo1, Nfic, Gm12117, Ssxb14, Gm43680, Gm5881, Fut2, Gpi-ps, Foxk1, Ndufb2, 4930521O11Rik,
Ajm1, Anks6, Prmt2ip, Prr12, Fhip1a, Tnnc1, Thra, Prrt1, Cyth4, Tmem171, Cacng8, Begain, Prdx2-ps1, Zfp970, Fbxl12, Gm17807, Nos3, Fxyd1, Gpr165, Sdr42e1, Sarm1, Rimbp3, Tbc1d2, Gm5859, Iigp1,
Rasd2, B3gat1, Gm10731, Gm15542, Kcnc3, Neurl1b, Tbata, Fbxl18, Nhsl1, Gm13238, Card10, Gm8494, Ky, Golm1, Gm3264, Mmp17, Ube2l6, Catsperg2, Psrc1, Gm20431, Spata31f3, H2-M2, Gm9670, Igfbp5, Plvap,
Lefty1, Zfp13, Omp, Gm4482, Stc1, Lrrtm1, Atp1a4, D430041D05Rik, Card6, Ptcd1, 4931429L15Rik, Rpl17-ps11, Gm9913, Fndc1, Oxt, Syt3, Rpl36a-ps3, Tas1r1, Gm9013, Cyp2s1, Gm6939, Iffo2, Hebp1, Gm13882, H2-DMa,
Rps12l1, Chst12, 4930578G10Rik, Crym, Cers1, Chadl, Ifi203, Pcyox1l, Shank3, Spata6l, Col6a4, Mospd3, Umodl1, Tshr, Apol8, 1700129C05Rik, Adra1d, Inhbb, Dhrs4, Gad1-ps, Gmnc, Trim46, Syna, H2ac5-ps, Rps23rg1

Down-regulated or lower (250):
1600012H06Rik Abhd2 Abi3 Acsl5 Acvr1 Acvr1c Aldoa Aldoc Anapc15 Ankrd33b Ano3 Arx Aste1 Atp11c Atp1b3 Atp5mk Atp6v1a Azin1 B4galt1 Bambi BC005537 Bclaf3 Bltp3b Bmpr2 Btg3
Camk2d Ccdc107 Ccdc134 Ccsap Cct4 Cdc42 Cdc50a Cdk19 Cfl2 Chic1 Chsy3 Cited2 Clk1 Cnot6l Cnr1 Cop1 Cops2 Csf1r Ctnnb1 Cxadr Dcaf13 Dock3 Donson Dsc3 Dzip3
Ecrg4 Edil3 Eif4ebp3 Eif4g2 Elmo1 Elp4 Eno2 Epm2aip1 Erbb4 Erbin Ermn Exoc5 Eya4 Fam135a Fam135b Fbxw7 Fkbp1a Fmnl2 Fndc3a Fyttd1 Gabrb1 Gabrb2 Gfap Ghitm Gm13123
Gm17117 Gm17190 Gm17409 GM20388 Gm20775 Gm3650 Gm44060 Gpbp1 Gpr22 Grin2c Gstp2 H2-T13 H2az1 H3c7 Hapln2 Hectd1 Herpud1 Hnrnph1 Hnrnpk Hsp90ab1 Hspa5 Hspa8 Hspe1 Hsph1 Htr4
Hycc2 Id2 Ier5 Il4ra Ing3 Ipo7 Itga2b Itgav Itpkc Jade3 Josd1 Kcna4 Kcnk15 Kcns2 Kdm3a Klhl7 Kpna4 Lama1 Litaf Lrpap1 Lrrc75a Lrrk2 Lyset Lztr1 Mal
Map4k5 Mapk4 Mapk8 Marchf7 Mbd2 Mei1 Mfap3l Mib1 Mindy2 Mllt11 Moap1 Mre11a mt-Atp6 mt-Co1 N4bp2l2 Ncapd2 Ndufc2 Nfe2l3 Nrg1 Ogt P4ha1 Pacsin3 Pak5 Pcdh7 Pcsk5
Pfkp Phf10 Phf20l1 Pias2 Pkia Plat Plod2 Plxnb1 Pno1 Pparg Ppp3r1 Prkab2 Prlr Prnd Prpf38b Psma5 Psmc6 Psmd2 Ptbp2 Ptgds Ptgfrn Ptp4a1 Ptpn4 Ptprz1 Pum2
Pygb Qki Rab4a Ranbp9 Rasgrp1 Rce1 Reln Retreg1 Rev3l Rgs4 Rhob Rhoq Rnf11 Rnft1 Rpl24 Rpl36al Rps6ka3 Rundc3b Schip1 Sec24c Sec61a1 Septin7 Sgk1 Sirt1 Skil
Slc19a2 Slc20a1 Slc26a4 Slc38a2 Slc4a10 Slc4a7 Slc6a8 Slc9a9 Smim7 Smndc1 Snap91 Snx16 Sorbs3 Sorcs1 Sox2 Spcs3 Spock3 Srsf3 Srxn1 Ssr4 Stxbp3 Stxbp5 Syncrip Syndig1 Tacc1
Taf10 Taf5 Tcf12 Tecta Thoc6 Tmeff2 Tomm22 Tpm1 Tra2b Tspan11 Tspan2 Ttyh1 Ube2d2a Ube2j1 Usp47 Vill Vim Wbp11 Wdfy1 Ypel5 Zcchc24 Zfp24 Zfp62 Zic2 Zmym2

Set: Immediate Deferred Epigenomic Signatures GSE125068 1
Study: GSE125068
